Organism: Homo sapiens
Source: Harmonizome dataset CMAP Signatures of Differentially Expressed Genes for Small Molecules
Set type: small molecule perturbation
Association: gene-small molecule associations by differential expression of gene following small molecule perturbation
Measurement: gene expression by microarray

Increased expression (99):
TFEB STX2 UBQLN4 TADA2A STS ZNF747 STAC PPP1R7 KALRN PLAA SLC12A4 PKNOX1 EPHB2 HSPG2 CYP1B1 AMBRA1 ATP8B2 ABCA2 TUBA3C PIP4K2A TPM2 RAB11FIP3 MTMR12 CDK13 MX1
SCN1B CYP1A1 PATJ NF2 DAPP1 KIFC3 TEAD3 SDC3 CAMKMT IKZF5 BRCA2 GPATCH4 SNAPC3 ZNF862 PARP3 VEZT SETD1A GRIK5 VAMP2 VAC14 BDNF TRIM14 SPN PHF3 PVR
BCORL1 TMEM53 SYT17 APC NRF1 SULT1A2 PHF20L1 SLC7A8 NUDT11 CRYBB2P1 AGPAT3 PRKAR1B TRIO RPL37A IVNS1ABP HOXA10 ZBTB3 MECP2 SLC2A9 ZNF623 TBX19 TMEM63A RAB11B PRELID3A BMP1
PGK1 AP5Z1 RNASEH2B CYP20A1 TMEM47 RNF2 RPL7 RPS9 FLCN FAS PKP1 PIGR COX15 BRD3OS INHBA ARHGEF16 TFDP2 BBS10 RUNX3 UBE3A ATP6V0A2 SMG6 TK2 ZNF224

Decreased expression (97):
FZD3 POP1 MINDY3 SNX24 LMBRD1 MYOZ3 TRIM9 KBTBD4 OPA3 PAM16 LINC00260 SLC41A3 CISH CD70 NCS1 PLEKHA2 NR2C2 SLC39A7 PSENEN PIBF1 SRBD1 PDK1 TNFSF12 TMBIM1 MYLIP
SENP2 DNAJA2 MYOC GPR137B ETAA1 OCEL1 RCL1 TEDC2 CCN2 H1-0 ADAM15 SLC4A3 TMEM230 KIF13A TMEM242 KIAA0232 EXOC5 CBX4 TRAPPC14 ANKHD1 TINF2 LONRF3 SMPDL3A PLXNB3 ATAD5
WDR37 LMNB1 DTX4 CPOX SH2D4A LIN7B HP1BP3 YIPF5 GALT SLC67A1 PCOTH CREB5 HSD17B8 CEP72 RNF38 ZC3H7A POLR2J2 RPS2P45 TSPAN1 LOC100127972 IGFLR1 CXCL3 HIRA ZNF107 SLC17A2
NHLRC2 SIRT6 ELAVL2 YIF1B DARS2 KCNMB3 SCYL2 YAF2 ZFYVE21 SCML1 PCTP FCER1G ODF2 SEMA3A PTK6 MANEA BCAS3 KCNS1 ZNF226 C8orf44 TRMT11 ACVR2A

Gene list: BCB000039-7510
